Organism: Homo sapiens
Source: Harmonizome dataset Tahoe Therapeutics Tahoe 100M Perturbation Atlas
Set type: drug perturbation
Association: gene-drug perturbation associations by differential expression of gene following drug perturbation
Measurement: gene expression by RNA-seq

Increased expression (100):
- AREG (amphiregulin)
- ERRFI1 (ERBB receptor feedback inhibitor 1)
- NPM1 (nucleophosmin 1)
- CNRIP1 (cannabinoid receptor interacting protein 1)
- SEC62 (SEC62 preprotein translocation factor)
- ANKRD12 (ankyrin repeat domain 12)
- PCM1 (pericentriolar material 1)
- FXR1 (FMR1 autosomal homolog 1)
- SET (SET nuclear proto-oncogene)
- KIF5B (kinesin family member 5B)
- SF3B2 (splicing factor 3b subunit 2)
- RPS3 (ribosomal protein S3)
- BRD2 (bromodomain containing 2)
- RPL36 (ribosomal protein L36)
- ROCK1 (Rho associated coiled-coil containing protein kinase 1)
- CCNL1 (cyclin L1)
- SLC2A3 (solute carrier family 2 member 3)
- RPL37A (ribosomal protein L37a)
- CPOX (coproporphyrinogen oxidase)
- EIF4G1 (eukaryotic translation initiation factor 4 gamma 1)
- RPS12 (ribosomal protein S12)
- PCNP (PEST proteolytic signal containing nuclear protein)
- EIF4G2 (eukaryotic translation initiation factor 4 gamma 2)
- EIF5B (eukaryotic translation initiation factor 5B)
- NCOR1 (nuclear receptor corepressor 1)
- RPS2 (ribosomal protein S2)
- EPS8 (EGFR pathway substrate 8, signaling adaptor)
- CALM2 (calmodulin 2)
- SPTBN1 (spectrin beta, non-erythrocytic 1)
- CEP95 (centrosomal protein 95)
- DNAJC5 (DnaJ heat shock protein family (Hsp40) member C5)
- FEZ2 (fasciculation and elongation protein zeta 2)
- MSH6 (mutS homolog 6)
- WNK1 (WNK lysine deficient protein kinase 1)
- ZBTB20 (zinc finger and BTB domain containing 20)
- NIPBL (NIPBL cohesin loading factor)
- RPL17-C18orf32 (RPL17-C18orf32 readthrough)
- HSPA8 (heat shock protein family A (Hsp70) member 8)
- GPBP1 (GC-rich promoter binding protein 1)
- ANKRD36 (ankyrin repeat domain 36)
- BRD8 (bromodomain containing 8)
- AKAP9 (A-kinase anchoring protein 9)
- RBM25 (RNA binding motif protein 25)
- RPL18 (ribosomal protein L18)
- PPP1R12A (protein phosphatase 1 regulatory subunit 12A)
- CHD1 (chromodomain helicase DNA binding protein 1)
- RB1CC1 (RB1 inducible coiled-coil 1)
- ARID4B (AT-rich interaction domain 4B)
- TNIP1 (TNFAIP3 interacting protein 1)
- ATP11A (ATPase phospholipid transporting 11A)
- TNPO1 (transportin 1)
- E2F7 (E2F transcription factor 7)
- RPS19 (ribosomal protein S19)
- GMCL1 (germ cell-less 1, spermatogenesis associated)
- MAP3K2 (mitogen-activated protein kinase kinase kinase 2)
- QKI (QKI, KH domain containing RNA binding)
- MTIF2 (mitochondrial translational initiation factor 2)
- RPL5 (ribosomal protein L5)
- HMMR (hyaluronan mediated motility receptor)
- TANC1 (tetratricopeptide repeat, ankyrin repeat and coiled-coil containing 1)
- DENND4A (DENN domain containing 4A)
- CASC3 (CASC3 exon junction complex subunit)
- HNRNPUL2 (heterogeneous nuclear ribonucleoprotein U like 2)
- SMAD5 (SMAD family member 5)
- RPL26 (ribosomal protein L26)
- PTMA (prothymosin alpha)
- RSL1D1 (ribosomal L1 domain containing 1)
- LUC7L3 (LUC7 like 3 pre-mRNA splicing factor)
- KTN1 (kinectin 1)
- CCAR1 (cell division cycle and apoptosis regulator 1)
- RNMT (RNA guanine-7 methyltransferase)
- SRSF11 (serine and arginine rich splicing factor 11)
- CD83 (CD83 molecule)
- ANP32B (acidic nuclear phosphoprotein 32 family member B)
- PNISR (PNN interacting serine and arginine rich protein)
- RPS7 (ribosomal protein S7)
- LIMA1 (LIM domain and actin binding 1)
- CDK19 (cyclin dependent kinase 19)
- ITSN2 (intersectin 2)
- MIB1 (MIB E3 ubiquitin protein ligase 1)
- LEO1 (LEO1 component of Paf1/RNA polymerase II complex)
- SSR1 (signal sequence receptor subunit 1)
- PHC3 (polyhomeotic homolog 3)
- SF3B6 (splicing factor 3b subunit 6)
- ACBD3 (acyl-CoA binding domain containing 3)
- RPS17 (ribosomal protein S17)
- INSIG2 (insulin induced gene 2)
- SBNO1 (strawberry notch homolog 1)
- RHBDD1 (rhomboid domain containing 1)
- BNIP3L (BCL2 interacting protein 3 like)
- KIF3A (kinesin family member 3A)
- EIF3A (eukaryotic translation initiation factor 3 subunit A)
- ELF2 (E74 like ETS transcription factor 2)
- WDR45B (WD repeat domain 45B)
- MIER1 (MIER1 transcriptional regulator)
- THOC1 (THO complex subunit 1)
- SEPTIN7 (septin 7)
- PLEC (plectin)
- TMEM39A (transmembrane protein 39A)
- PPP2R2A (protein phosphatase 2 regulatory subunit Balpha)

Decreased expression (100):
- SEMA3A (semaphorin 3A)
- NLGN1 (neuroligin 1)
- VIM (vimentin)
- GAPDH (glyceraldehyde-3-phosphate dehydrogenase)
- SERPINB2 (serpin family B member 2)
- SEMA3C (semaphorin 3C)
- PCDH7 (protocadherin 7)
- SCD (stearoyl-CoA desaturase)
- RASAL2 (RAS protein activator like 2)
- DST (dystonin)
- RAB7A (RAB7A, member RAS oncogene family)
- PHLDA1 (pleckstrin homology like domain family A member 1)
- KLF6 (KLF transcription factor 6)
- JMJD1C (jumonji domain containing 1C)
- HMGA2 (high mobility group AT-hook 2)
- SMURF2 (SMAD specific E3 ubiquitin protein ligase 2)
- MMP12 (matrix metallopeptidase 12)
- ROBO2 (roundabout guidance receptor 2)
- STARD4 (StAR related lipid transfer domain containing 4)
- ACTG1 (actin gamma 1)
- HDAC9 (histone deacetylase 9)
- BIRC3 (baculoviral IAP repeat containing 3)
- PDE4D (phosphodiesterase 4D)
- EHBP1 (EH domain binding protein 1)
- EGR1 (early growth response 1)
- MGAT4C (MGAT4 family member C)
- SRGAP1 (SLIT-ROBO Rho GTPase activating protein 1)
- TPT1 (tumor protein, translationally-controlled 1)
- LRRTM4 (leucine rich repeat transmembrane neuronal 4)
- NAV3 (neuron navigator 3)
- DLC1 (DLC1 Rho GTPase activating protein)
- TMEM41B (transmembrane protein 41B)
- NHSL1 (NHS like 1)
- TFPI (tissue factor pathway inhibitor)
- YAP1 (Yes1 associated transcriptional regulator)
- HIVEP2 (HIVEP zinc finger 2)
- CITED2 (Cbp/p300 interacting transactivator with ED-rich tail 2)
- BCHE (butyrylcholinesterase)
- TUBA1B (tubulin alpha 1b)
- CUBN (cubilin)
- UBE2E2 (ubiquitin conjugating enzyme E2 E2)
- ZNF804A (zinc finger protein 804A)
- SLC38A2 (solute carrier family 38 member 2)
- DPYD (dihydropyrimidine dehydrogenase)
- PDGFC (platelet derived growth factor C)
- ADIPOR2 (adiponectin receptor 2)
- CLDN1 (claudin 1)
- EDARADD (EDAR associated via death domain)
- ANKRD17 (ankyrin repeat domain 17)
- ALDH1A1 (aldehyde dehydrogenase 1 family member A1)
- IFIH1 (interferon induced with helicase C domain 1)
- LOC102724023 (glutamine amidotransferase class 1 domain containing 3B)
- DCBLD2 (discoidin, CUB and LCCL domain containing 2)
- CARD16 (caspase recruitment domain family member 16)
- MSRB3 (methionine sulfoxide reductase B3)
- UBC (ubiquitin C)
- HMGA1 (high mobility group AT-hook 1)
- ITGBL1 (integrin subunit beta like 1)
- AKAP12 (A-kinase anchoring protein 12)
- PPP6R3 (protein phosphatase 6 regulatory subunit 3)
- ASH1L (ASH1 like histone lysine methyltransferase)
- RTN4 (reticulon 4)
- S100A10 (S100 calcium binding protein A10)
- RPL35A (ribosomal protein L35a)
- MYL12B (myosin light chain 12B)
- TAS2R14 (taste 2 receptor member 14)
- SETX (senataxin)
- MAP1B (microtubule associated protein 1B)
- LRPPRC (leucine rich pentatricopeptide repeat containing)
- SLC7A11 (solute carrier family 7 member 11)
- CALR (calreticulin)
- MYPN (myopalladin)
- ANKRD28 (ankyrin repeat domain 28)
- PITPNC1 (phosphatidylinositol transfer protein cytoplasmic 1)
- VMP1 (vacuole membrane protein 1)
- ADGRG6 (adhesion G protein-coupled receptor G6)
- MACF1 (microtubule actin crosslinking factor 1)
- JUN (Jun proto-oncogene, AP-1 transcription factor subunit)
- TMSB10 (thymosin beta 10)
- CUX1 (cut like homeobox 1)
- NFAT5 (nuclear factor of activated T cells 5)
- PSMD14 (proteasome 26S subunit, non-ATPase 14)
- NR5A2 (nuclear receptor subfamily 5 group A member 2)
- ERO1A (endoplasmic reticulum oxidoreductase 1 alpha)
- CSMD3 (CUB and Sushi multiple domains 3)
- SLC38A1 (solute carrier family 38 member 1)
- FGFR1 (fibroblast growth factor receptor 1)
- PLK2 (polo like kinase 2)
- GCG (glucagon)
- PA2G4 (proliferation-associated 2G4)
- ERBB4 (erb-b2 receptor tyrosine kinase 4)
- DTNA (dystrobrevin alpha)
- SYT1 (synaptotagmin 1)
- DDIT3 (DNA damage inducible transcript 3)
- KCNQ5 (potassium voltage-gated channel subfamily Q member 5)
- FNDC3B (fibronectin type III domain containing 3B)
- BNC2 (basonuclin zinc finger protein 2)
- IARS1 (isoleucyl-tRNA synthetase 1)
- DIP2B (DIP2 acetate--CoA ligase B (putative))
- CMIP (c-Maf inducing protein)

Set: Harringtonine_A-427
Harringtonine perturbation in A-427 cell line (Tahoe Therapeutics)
